Gene list: TAK-901_AsPC-1
Species: Homo sapiens
Database: Harmonizome dataset Tahoe Therapeutics Tahoe 100M Perturbation Atlas
Description: TAK-901 perturbation in AsPC-1 cell line (Tahoe Therapeutics)
Set type: drug perturbation
Association: gene-drug perturbation associations by differential expression of gene following drug perturbation
Measurement: gene expression by RNA-seq

Increased expression (100):
FTH1 PABPC1 PSD3 VIM HSP90AA1 ATP2B4 FLNB ZSWIM6 TRIO NDRG1 ITGA6 MBNL1 RPS3 POTEF HSP90AB1 MAP4K4 EFNA5 GAPDH SMAD3 SRRM2 EEF2 RPL37A PLEC GRB10 APLP2
TMSB10 ANXA2 S100A10 RPS6 MYH9 HIVEP2 MED13L MYOF RPS12 MPRIP KTN1 LRRFIP1 TGM2 BAIAP2L1 ERBIN CD44 ASAP1 ABTB2 DIAPH1 SEMA3C GDA AKAP13 EZR CHST11 RCOR1
SEPTIN9 VMP1 FNDC3B SPTBN1 PTPRF PIP4K2A ABTB3 B2M RPL11 PTMA HSPA8 MBOAT2 SAMD4A RPL26 CAPN2 RPS23 TPM3 TNFRSF21 RPL7 BCL2L1 HNRNPH1 ARHGAP42 PRRC2C EIF1 MT2A
NCEH1 RPS8 SGMS2 SLC38A2 MCL1 AREG INTS6 SIK3 CTBP2 RACK1 FMNL2 S100A11 WWC1 RPS13 DSPP HSPD1 ACTG1 RPLP2 RPS17 RPL9 HPCAL1 DCBLD2 RUNX1 PCSK5 MYO1E

Decreased expression (100):
LAMB3, DHRS9, CD55, LMO7, F3, SMURF1, ITGA2, ARPC1A, RABGEF1, TPM4, SKAP2, DDX60L, TNFAIP3, MXD1, ANTXR2, ZMYND8, ARPC1B, NPSR1, PTPRR, CEACAM6, KLK10, MUC17, TM4SF1, PGK1, HSPA5,
ITGB1, FERMT1, GNAS, YWHAZ, ELF3, GCC2, TRRAP, UPP1, TXNRD1, PRSS3, ARFGEF2, EGR1, ANKIB1, TMEM263, GFPT1, AK1, SEC31A, RRBP1, CALU, EGFR, CEACAM5, WSB1, PLAUR, NBEAL1, VCAN,
TXNIP, FUT8, SMC3, IER3, IGFBP3, IFI16, INPP5D, PJA2, HLA-E, HDLBP, SMNDC1, ATG16L1, AKAP9, SRP54, FAM3C, LPGAT1, INPP4B, SDC4, TTC3, ARF4, PARP14, AFF4, KIRREL1, CD59, BAZ2B,
SLC35F3, MAML2, SCFD2, NDFIP1, S100A4, CXCL8, BIRC6, BLZF1, DDX60, CBFA2T2, RNASET2, NPC1, SOD2, IGF1R, MXI1, APPL2, COPB1, ARF1, ERGIC1, MORF4L2, SPAG9, AP3B1, SEPTIN10, KCNK1, MIDN
